Set: BRD-K36363294_I-BET151_PC3_24_h_0.04_um
Species: Homo sapiens
Database: Harmonizome dataset LINCS L1000 CMAP Signatures of Differentially Expressed Genes for Small Molecules
Set type: small molecule perturbation
Association: gene-small molecule associations by differential expression of gene following small molecule perturbation
Measurement: gene expression by L1000 assay

Increased expression (44):
1060P11.3, ACTB, ANXA3, ATP2B1, BEX3, CCDC92, CELF2, COL4A3, DKK1, ENO1, ENPP1, FOLR1, GCA, GRN, GSTM3, H1-2, H2AC6, H2BC12, H2BC12L, HPRT1, IGKC, MAMLD1, MXRA7, MYO6, NR4A2,
OXA1L, PEG10, PEG3, PFKFB3, PLS3, POLG2, PRKAR2B, RGS2, RIPOR2, RRAGD, RRAS2, SCG2, SCGB1D2, SCGB2A1, SCGB2A2, TUBB2A, TXNIP, VDAC1, ZIC1

Decreased expression (50):
- TSPAN1 (tetraspanin 1)
- RAB25 (RAB25, member RAS oncogene family)
- CCL20 (C-C motif chemokine ligand 20)
- COL6A3 (collagen type VI alpha 3 chain)
- LPAR6 (lysophosphatidic acid receptor 6)
- PTGES (prostaglandin E synthase)
- RARRES1 (retinoic acid receptor responder 1)
- C1S (complement C1s)
- MMP9 (matrix metallopeptidase 9)
- AKR1B10 (aldo-keto reductase family 1 member B10)
- GPX3 (glutathione peroxidase 3)
- S100A4 (S100 calcium binding protein A4)
- MUC4 (mucin 4, cell surface associated)
- TMEM176B (transmembrane protein 176B)
- SOD2 (superoxide dismutase 2)
- MAPKAPK3 (MAPK activated protein kinase 3)
- EMP2 (epithelial membrane protein 2)
- IGFBP6 (insulin like growth factor binding protein 6)
- PDGFC (platelet derived growth factor C)
- VAMP8 (vesicle associated membrane protein 8)
- ANPEP (alanyl aminopeptidase, membrane)
- PLN (phospholamban)
- LCN2 (lipocalin 2)
- TMEM100 (transmembrane protein 100)
- S100P (S100 calcium binding protein P)
- KRT15 (keratin 15)
- LYZ (lysozyme)
- GALNT12 (polypeptide N-acetylgalactosaminyltransferase 12)
- DES (desmin)
- PFDN4 (prefoldin subunit 4)
- ACTG2 (actin gamma 2, smooth muscle)
- AKAP12 (A-kinase anchoring protein 12)
- CTSB (cathepsin B)
- RNF128 (ring finger protein 128)
- CAMK2N1 (calcium/calmodulin dependent protein kinase II inhibitor 1)
- C3 (complement C3)
- A2M (alpha-2-macroglobulin)
- YME1L1 (YME1 like 1 ATPase)
- HMGCS2 (3-hydroxy-3-methylglutaryl-CoA synthase 2)
- MSMB (microseminoprotein beta)
- IGFBP3 (insulin like growth factor binding protein 3)
- SCNN1A (sodium channel epithelial 1 subunit alpha)
- PLA2G2A (phospholipase A2 group IIA)
- MGLL (monoglyceride lipase)
- MYH11 (myosin heavy chain 11)
- SNAP25 (synaptosome associated protein 25)
- TACC2 (transforming acidic coiled-coil containing protein 2)
- CSTA (cystatin A)
- CA12 (carbonic anhydrase 12)
- FIS1 (fission, mitochondrial 1)
